Organism: Homo sapiens
Source: Harmonizome dataset LINCS L1000 CMAP Signatures of Differentially Expressed Genes for Small Molecules
Set type: small molecule perturbation
Association: gene-small molecule associations by differential expression of gene following small molecule perturbation
Measurement: gene expression by L1000 assay

Increased expression (88):
- IGHD (immunoglobulin heavy constant delta)
- JUNB (JunB proto-oncogene, AP-1 transcription factor subunit)
- LUM (lumican)
- THBS2 (thrombospondin 2)
- ARHGAP29 (Rho GTPase activating protein 29)
- TFPI (tissue factor pathway inhibitor)
- RGS2 (regulator of G protein signaling 2)
- SMURF2 (SMAD specific E3 ubiquitin protein ligase 2)
- POLR1C (RNA polymerase I and III subunit C)
- RGCC (regulator of cell cycle)
- ASPN (asporin)
- GOLT1B (golgi transport 1B)
- 1060P11.3
- SGK1 (serum/glucocorticoid regulated kinase 1)
- PTBP2 (polypyrimidine tract binding protein 2)
- KCNJ15 (potassium inwardly rectifying channel subfamily J member 15)
- SFTPC (surfactant protein C)
- CILP (cartilage intermediate layer protein)
- ZFP36L1 (ZFP36 like 1 zinc finger CCCH-type)
- ADM (adrenomedullin)
- AEBP1 (AE binding protein 1)
- INHBA (inhibin subunit beta A)
- DKK3 (dickkopf Wnt signaling pathway inhibitor 3)
- CD55 (CD55 molecule (Cromer blood group))
- MCL1 (MCL1 apoptosis regulator, BCL2 family member)
- IER2 (immediate early response 2)
- RGS13 (regulator of G protein signaling 13)
- CCN2 (cellular communication network factor 2)
- SRSF7 (serine and arginine rich splicing factor 7)
- FOSB (FosB proto-oncogene, AP-1 transcription factor subunit)
- DUSP1 (dual specificity phosphatase 1)
- NET1 (neuroepithelial cell transforming 1)
- EMP1 (epithelial membrane protein 1)
- ADAMTS1 (ADAM metallopeptidase with thrombospondin type 1 motif 1)
- ARPP19 (cAMP regulated phosphoprotein 19)
- KRT6A (keratin 6A)
- IER3 (immediate early response 3)
- MIR22HG (MIR22 host gene)
- JUN (Jun proto-oncogene, AP-1 transcription factor subunit)
- PEG10 (paternally expressed 10)
- DDAH1 (dimethylarginine dimethylaminohydrolase 1)
- EGR1 (early growth response 1)
- H1-0 (H1.0 linker histone)
- SFTPA2 (surfactant protein A2)
- TCF7L2 (transcription factor 7 like 2)
- IL1R1 (interleukin 1 receptor type 1)
- APOLD1 (apolipoprotein L domain containing 1)
- TAF1D (TATA-box binding protein associated factor, RNA polymerase I subunit D)
- H2BC8 (H2B clustered histone 8)
- FOS (Fos proto-oncogene, AP-1 transcription factor subunit)
- EIF5A (eukaryotic translation initiation factor 5A)
- TFRC (transferrin receptor)
- HNRNPDL (heterogeneous nuclear ribonucleoprotein D like)
- GABPB1 (GA binding protein transcription factor subunit beta 1)
- GSTM3 (glutathione S-transferase mu 3)
- ABAT (4-aminobutyrate aminotransferase)
- CPA3 (carboxypeptidase A3)
- GADD45B (growth arrest and DNA damage inducible beta)
- SERPINB2 (serpin family B member 2)
- THY1 (Thy-1 cell surface antigen)
- FBN2 (fibrillin 2)
- TRA2A (transformer 2 alpha homolog)
- ZBED2 (zinc finger BED-type containing 2)
- TNNT1 (troponin T1, slow skeletal type)
- EVI2A (ecotropic viral integration site 2A)
- NR4A1 (nuclear receptor subfamily 4 group A member 1)
- CRABP1 (cellular retinoic acid binding protein 1)
- FST (follistatin)
- COL11A1 (collagen type XI alpha 1 chain)
- PEG3 (paternally expressed 3)
- DIO1 (iodothyronine deiodinase 1)
- PMAIP1 (phorbol-12-myristate-13-acetate-induced protein 1)
- NKX2-1 (NK2 homeobox 1)
- BLNK (B cell linker)
- TIPARP (TCDD inducible poly(ADP-ribose) polymerase)
- MT1E (metallothionein 1E)
- KDM6B (lysine demethylase 6B)
- PHLDA1 (pleckstrin homology like domain family A member 1)
- KRT8 (keratin 8)
- ZFP36 (ZFP36 zinc finger CCCH-type)
- PPP1R15A (protein phosphatase 1 regulatory subunit 15A)
- NUP58 (nucleoporin 58)
- SFTPB (surfactant protein B)
- IGFBP2 (insulin like growth factor binding protein 2)
- EGR3 (early growth response 3)
- ZMYM2 (zinc finger MYM-type containing 2)
- CA1 (carbonic anhydrase 1)
- CCN1 (cellular communication network factor 1)

Decreased expression (71):
ABCC3, ACACB, ADGRG2, ADO, AKR1B1, ANKRD10, ANXA4, ATMIN, C3, CA12, CBR3, CCNA2, CDC42EP4, CEACAM5, CEP15, CHST1, CRISP3, CXCL5, DDX3Y, DIXDC1, DLGAP5, DMD, DMXL1, DNAJA1, DUSP4,
FCGBP, GABRP, GPM6B, GPRC5B, GSPT2, GZMB, HSPA1A, HSPA8, IGBP1, IQGAP2, ITPR1, JADE2, KANK2, KCNMA1, KEAP1, LGALS3BP, LY75, MCAM, MKI67, MMP7, NDRG2, NLGN4X, NRCAM, NRN1, NUP62,
OLFM4, PIK3R1, PIP, PIR, PLAAT3, PROM1, PSCA, PSD3, RARRES1, RPA1, RPS4Y1, SLC25A5, SORBS1, SPATA20, SYNM, TCN1, TCTA, TIMP4, TMEM47, TNFAIP2, UCHL1

Set: BRD-A93236127_-666_A375_6.0_h_10.0_um
